# LJP007 HCC515 24H-cabozantinib-10

Organism: Homo sapiens
Source: Enrichr library LINCS L1000 Chem Pert
Set type: genes differentially expressed after treatment with a drug or compound
Resource: https://clue.io/

Up-regulated or higher (27):
PYCR1, EDN1, DNAJB2, ASS1, ID1, RGS5, ETV1, CDKN1C, AKR1B1, FHL1, MTSS1, PLPP1, NGRN, POSTN, SLC39A8, CAMK2N1, PDE4B, ERP29, PHGDH, ID3, GARRE1, VDAC1, CDKN1B, SARS1, CYP4B1,
NUPR1, RASA1

Down-regulated or lower (58):
- ALDH1A1 (aldehyde dehydrogenase 1 family member A1)
- AURKA (aurora kinase A)
- BCL11A (BCL11 transcription factor A)
- BUB3 (BUB3 mitotic checkpoint protein)
- C1S (complement C1s)
- CDK1 (cyclin dependent kinase 1)
- CEACAM1 (CEA cell adhesion molecule 1)
- CEACAM5 (CEA cell adhesion molecule 5)
- COL6A2 (collagen type VI alpha 2 chain)
- CXCL12 (C-X-C motif chemokine ligand 12)
- CXCL14 (C-X-C motif chemokine ligand 14)
- CXCL8 (C-X-C motif chemokine ligand 8)
- DGKZ (diacylglycerol kinase zeta)
- DSP (desmoplakin)
- DTX4 (deltex E3 ubiquitin ligase 4)
- ELANE (elastase, neutrophil expressed)
- ERLIN1 (ER lipid raft associated 1)
- EZH2 (enhancer of zeste 2 polycomb repressive complex 2 subunit)
- FGFR3 (fibroblast growth factor receptor 3)
- FSTL1 (follistatin like 1)
- GLI2 (GLI family zinc finger 2)
- GUSBP11 (GUSB pseudogene 11)
- H2AX (H2A.X variant histone)
- HES1 (hes family bHLH transcription factor 1)
- HP (haptoglobin)
- IGFBP3 (insulin like growth factor binding protein 3)
- IL1R2 (interleukin 1 receptor type 2)
- KCNE4 (potassium voltage-gated channel subfamily E regulatory subunit 4)
- KIAA0930 (KIAA0930)
- KLK6 (kallikrein related peptidase 6)
- LAMP5 (lysosome associated membrane protein 5)
- LCN2 (lipocalin 2)
- LTF (lactotransferrin)
- LYZ (lysozyme)
- MYB (MYB proto-oncogene, transcription factor)
- NAV3 (neuron navigator 3)
- NID1 (nidogen 1)
- NOTCH2NLA (notch 2 N-terminal like A)
- NPTX2 (neuronal pentraxin 2)
- NSG1 (neuronal vesicle trafficking associated 1)
- PEG3 (paternally expressed 3)
- PERP (p53 apoptosis effector related to PMP22)
- PLAC8 (placenta associated 8)
- PRC1 (protein regulator of cytokinesis 1)
- S100A7 (S100 calcium binding protein A7)
- S100A9 (S100 calcium binding protein A9)
- SERPINA3 (serpin family A member 3)
- SNCA (synuclein alpha)
- SPINK1 (serine peptidase inhibitor Kazal type 1)
- SPRR1B (small proline rich protein 1B)
- TFF3 (trefoil factor 3)
- TMEM176A (transmembrane protein 176A)
- TMEM176B (transmembrane protein 176B)
- TUBB2A (tubulin beta 2A class IIa)
- TUBB3 (tubulin beta 3 class III)
- TUBB4B (tubulin beta 4B class IVb)
- XPO7 (exportin 7)
- ZWINT (ZW10 interacting kinetochore protein)
